# MCF7 CELECOXIB 10NM 24H

Organism: Homo sapiens
Source: Enrichr library Sciplex Drug Perturbation Signatures 2025
Set type: genes differentially expressed after treatment with a drug or compound
Resource: https://jaspar.elixir.no/

Up-regulated or higher (499):
ABAT ABCF2 ABHD18 ABL1 ACBD6 ACIN1 ADGRA3 ADGRG6 AFF1 AKAP8 ALCAM ALG3 ALG8 AMBRA1 ANAPC11 ANK3 ANKRD28 ANKRD50 AOPEP AP1S3 APP APPBP2 AREG ARHGAP26 ARID4B
ARMC10 ARMC8 ARSG ATAD5 ATF6 ATF7IP2 ATOSA ATP1A4 ATP6V0D1 ATP8B1 ATXN7 ATXN7L1 BABAM2 BACE2 BARD1 BAZ1B BBX BCAS3 BCL2 BICD1 BLM BMP7 BRD3 BRD4 BRD9
BRI3BP BRIP1 BSG CAAP1 CALCR CALM2 CALR CALU CAMSAP2 CANX CBR4 CBX1 CCDC57 CCNI CCNT1 CD63 CDCA5 CDK5RAP2 CEMIP2 CENPP CLASP1 CLIP1 CLNS1A CMBL CMSS1
CNIH1 CNNM2 CNOT10 COBL COBLL1 COMMD10 CORO1B COX8A CPAP CPEB3 CPSF1 CPT1A CSDE1 CSTPP1 CTSD CYB561 CYRIB DCAF6 DCAF7 DDB2 DDOST DGKH DHTKD1 DHX15 DHX8
DIAPH1 DIP2A DLC1 DNAAF9 DNAJB14 DNAJC1 DNASE1 DNMT1 DOCK1 DOCK6 DOP1A DPP8 DSCAM DSPP DTNA DUSP16 DYNC1H1 ECE1 ECHDC2 EEF1A2 EEF1D EEF2K EIF2A EIF2AK2 EIF3A
EIF4G1 EIF4G3 ELAPOR1 EMB EMCN ENOSF1 ENPP1 ENSA EP400 EPB41L5 EPHA4 ERBB4 ERMP1 ESR1 ESRRA ESYT1 EXOC4 FAF2 FAM133B FANCA FASN FAU FBXO22 FDFT1 FHIP1A
FLCN FLNA FMN1 FNBP1 FNBP4 FRS2 FTL GABPB1 GAPDH GATAD2B GFPT1 GIPC1 GLCCI1 GNA14 GNAQ GNB1 GNGT1 GOLGA4 GOLGB1 GPATCH2 GPBP1 GPD2 GPHRA GREB1 GRINA
GSE1 GTF2A1 GTF2I GUSB H1-10 H2AZ2 H3-3B HADHA HDGF HECTD4 HELZ HERC4 HMGN1 HS3ST3A1 IGSF1 INPP4B INTS8 IQCB1 IST1 JMJD1C KCTD13 KDELR1 KDELR2 KDM2B KHDRBS1
KIAA0825 KIAA1191 KIF22 KIF24 KMT2A KMT2C KMT2E KPNB1 KRIT1 LAMP2 LAPTM4B LDAH LDLRAD4 LMBR1 LMNB1 LMTK2 LONRF2 LRCH1 LRIF1 LRP1B LSM14A LTBP1 LYRM2 MACF1 MACROD2
MAGT1 MAN2A1 MAP2K2 MAP3K20 MAP4K3 MARCHF7 MARVELD2 MCM4 MCM8 MDN1 MED12 METTL8 MGAT5 MGST1 MICAL3 MIPOL1 MKLN1 MLEC MLLT3 MORC3 MRTFB MSH3 MSI2 MTF2 MUSK
MYCBP2 MYO1B MYO6 MYO9A NAA15 NAA16 NAV2 NCAM2 NCOA1 NDUFAF6 NDUFS6 NEO1 NFAT5 NFYC NHERF1 NHSL1 NOL10 NONO NOP56 NOS1AP NR2F2 NR6A1 NRG3 NSD1 NUCKS1
NUP107 NUP153 OCIAD1 OGFOD3 OLA1 OS9 OSBP2 OSBPL1A PABPC1 PATJ PAXIP1 PBRM1 PCED1B PCSK6 PCYT1A PDAP1 PDE8A PDIA6 PDLIM5 PFDN4 PGR PHACTR2 PHACTR4 PHKG2 PIGU
PIK3R1 PITPNC1 PITRM1 PKN2 PKP4 PLCB4 PLEKHA5 PLEKHA7 PMP22 PNN POGZ POLA2 POM121 POTEF PPFIBP1 PPIB PPM1B PPM1E PPP2R2C PREX1 PRKAR2A PRKCA PRKCSH PRKDC PRPF3
PRPF38B PRPF4 PRPF8 PRR14L PRRC2C PSMA7 PSMC6 PSMD6 PTBP2 PTMA PTPN13 PTPN14 PTPRE PTPRK PUS7 R3HCC1L RABGAP1L RALGAPA1 RANBP10 RARS2 RBL1 RBM6 RDX RFWD3 RHOBTB3
RHPN2 RNF168 RNF213 RNF43 RNFT1 ROCK2 RPL13A RPL18 RPL26 RPL37A RPLP1 RPRD2 RPS10 RPS16 RPS21 RPS8 RRBP1 RREB1 RTF2 SAP30BP SCAF8 SCFD2 SCRN1 SDK1 SEC24B
SEC24D SEC63 SELENOO SEMA3C SENP5 SEPTIN9 SERBP1 SERPINA2 SET SGCG SHISA5 SHISA9 SHMT1 SIDT1 SIMC1 SKA2 SLC12A2 SLC25A1 SLC25A2 SLC35E2B SLC35F5 SLC38A2 SLC39A6 SLC3A2 SLC4A10
SLC7A2 SLC7A5 SLC7A6 SLC9A7 SMAP1 SMIM14 SORT1 SPG11 SPIDR SPIRE1 SPOP SPTLC2 SPTSSB SRBD1 SREBF2 SRP54 SRRM2 SRSF10 SSR1 SSR2 SSR3 STC1 STC2 STIL STK38
STRBP STX8 SYCP2 SYDE2 SYNE2 SYTL2 TAF3 TBC1D5 TCERG1 TCF12 TET2 TEX2 TLK1 TM9SF4 TMCC1 TMEM238 TMEM245 TMEM248 TMF1 TMPRSS4 TMTC3 TOB1 TP53 TPD52L1 TRAPPC8
TRIM37 TRPM7 TUBA1B TUBB TUBD1 TUBGCP3 TXNDC11 TXNIP UBE2K UBE2Z UBR2 UGDH UIMC1 UTRN VAV2 VMP1 VPS13A VPS53 VPS72 VWA8 WDR37 WDR45 WDR54 WDR89 WWC3
WWOX WWP1 WWP2 XBP1 XRN2 YLPM1 YTHDF1 YWHAH YY1 ZC3H18 ZC3H4 ZDHHC20 ZER1 ZFP64 ZFR ZHX2 ZMYND8 ZNF124 ZNF217 ZNF592 ZNF609 ZNF75A ZNF821 ZNFX1

Down-regulated or lower (499):
CNNM4, SAPCD2, ELOVL6, SHANK2, FER, PPP1R8, IRS1, RPS14, BCL2L13, GTF3C2, PHYKPL, BAZ2B, MPHOSPH8, REEP5, SCARB2, NUDC, TFF3, PARD6B, NCOA6, RPL7A, TSC22D1, ASCC2, TRPS1, VAMP2, PHF12,
PLXDC2, MIDEAS, HIF1A, CD9, GLG1, HNRNPC, GMPS, IDE, CDC27, LMNA, DDX18, CLSTN1, NPDC1, AKIRIN1, PRIM2, HP1BP3, VTI1A, NRIP1, RTN3, PDXK, STK24, EIF3I, ATMIN, FBL, PPP2R5C,
YWHAQ, MAP4K4, TMEM179B, GFRA1, PAN3, ADIPOR2, TOR1AIP1, CCT7, ARHGAP24, RTN4RL1, ENO1, LRRFIP1, HS2ST1, TRIM56, TANC2, PERP, RBM4B, SETX, KRT8, SRSF4, NCOA3, BPTF, PTRH2, GALNT6, NINL,
ATP5F1B, MYO1E, KDM3B, ACTR10, ZNF280D, UBB, HSPB1, UBC, ERBIN, SNRPB, TPM3, PRR11, SUMF1, TTC3, MYBL1, ARFGEF3, PPIG, PLXNA4, MBD5, TFAP2C, BCAS1, DLGAP4, DNASE2, VPS13D, OSGIN2,
JARID2, JUP, ACSL3, RUNX1, TPR, NFATC2, SAP130, EVL, ATXN3, PIP4K2A, UBR5, ORAI2, COG5, ZNF148, SHROOM2, COX5B, ARL15, TRAFD1, CA12, BCL2L1, SUMO2, PLCXD3, RPS2, FARP2, H2BC5,
KAZN, CCND1, SCD, SACK1B, TRIP11, ABR, GRB2, PGCKA1, NR4A1, ITPKC, HDLBP, ABCC1, RPL12, CD44, EFL1, MGA, UBE2D2, HUWE1, CUX1, S100A14, MYH9, SHOC2, NUMB, RPL27, MAST4,
DLGAP5, CHURC1, RC3H2, DST, MAZ, PHF20L1, PLEKHM2, THADA, MRPS34, PLCB1, CACNA1C, CMIP, RAPH1, UBA52, ANAPC5, BRWD1, MALRD1, PTGES3, RNF130, ATP9A, TPM4, ANP32A, MAP3K9, NUBPL, LATS2,
AMZ1, NAV3, GNAI3, EMP2, EHBP1, UBXN2A, FOXJ3, USP53, RPL30, GNPNAT1, EIF4B, HNRNPR, SNX4, CHLSN, PI4KB, APBB2, FASTKD4, SGMS1, AGPAT2, MAF1, MARK4, PARK7, HIP1, STAG2, SBF2,
ABCA12, PIAS3, CHD6, RPS6KA5, KNL1, PPP3CA, G3BP2, SPTBN1, MTFR1, CDC123, WEE1, GEMIN5, AGO3, UBA6, KRCC1, JPT1, ROBO1, ACTG1, GNA12, NCOR2, MED13, HLA-E, SIPA1L3, IQANK1, MRPL13,
PFN1, TAF15, MRPS18B, ITGB4, B4GALT1, CSNK1A1, PFKL, RHEB, MAVS, TMPO, SEPTIN6, UCP2, CABIN1, FGF13, LRMDA, AGAP1, DARS1, FAM168A, PITPNA, ARL6IP1, NOLC1, LURAP1L, CHD9, CCT2, PKM,
DDX23, HNRNPF, HBP1, ATN1, BAZ2A, AFF4, RAB31, CELF1, FUT8, MARK3, ELF2, EEA1, ETFA, DLG5, FOXP1, MEF2A, BFAR, HIVEP3, TAF1D, NME4, EIF3H, OGA, DDX24, SLC24A3, EPN2,
TAOK3, YWHAZ, TFF1, CNOT4, HIPK2, RNF13, ATP6V1H, KIAA1671, UBL3, CHD1, CDYL2, VKORC1L1, SIPA1L1, RPS6, MTCL2, ATP5F1A, SMG5, SLC25A36, MBNL1, EXOC5, IFI27, VTA1, THSD4, KLHL13, EPHB4,
PPP1CA, ARPC2, WNK1, WDR83OS, KLHL24, GPRC5A, PTBP3, SMIM44, SPATA13, BMERB1, SMURF2, BIRC6, CARS1, NECAB1, PCCB, CAPN7, CATSPER2, CPA6, FERMT2, FANCI, YAP1, SEM1, NBPF10, EFNA5, CHD1L,
CARM1, DENND1B, HLA-A, ACTN1, GON4L, SMG6, IFI6, USP3, PRKCE, RAD21, DNAJC22, PLEC, TRIM28, PPM1D, BRD1, ZNF251, ICMT, SLC38A10, MYL6, RB1CC1, HSPD1, RTN4, PCNX4, LPP, NDFIP1,
KMT5B, KDM2A, ATRNL1, PAFAH1B1, TBC1D9, RAP1B, NPAS3, ARIH1, TM2D1, TRIP12, IVD, PTEN, DPH6, ABCC5, PXMP2, FXYD3, CENPF, CNKSR3, PDS5A, PEAK1, IDH2, EXOC6B, RERG, CDYL, MYADM,
LLGL2, HDGFL3, MARCHF5, PPP1R12A, GNAS, SOS2, POC1B, CNOT6, LGALS3, TNKS2, ZNF638, DDX56, PAIP2, DTD1, FAM217B, LAPTM4A, FOXA1, VCL, NIN, CNTRL, MAGED2, KATNIP, TMEM164, YWHAG, ACTN4,
MAP4K5, SCAMP2, TMEM64, CCN5, TXNDC12, CSRP1, MED13L, BZW2, S100A13, MRPL4, SULF2, CLDN3, KDM5B, LIN52, SLC38A1, MACROH2A1, RAB11FIP1, SNX29, MTPN, TPX2, DENR, SLC1A5, TIAM1, KPNA2, EEIG1,
OSBPL10, EPHA6, MTDH, BTRC, ZFAND3, ACTR2, TSG101, MROH1, SYAP1, KYNU, ITFG1, RPS17, WWTR1, TCEAL4, TMBIM6, LIN9, COPA, TAC4, BCAS4, ABHD2, ANKRD11, YTHDC1, SLC35H1, ARMC9, RACK1,
THRB, CST3, MACROD1, RPS3, NAALADL2, UGGT2, EPS8, PPP2R5E, TMOD3, MORF4L2, PPM1H, WIPF1, ATXN2, AKAP13, EAPP, RRP12, ZCCHC2, RAB6A, NUP58, SNX14, SRGAP1, LGALS3BP, RPRD1A, DPY30, RBM14-RBM4,
KNOP1, SOS1, CLIC4, LRP11, RAB40C, RNF10, UGCG, BRD10, LPCAT1, HADHB, YWHAB, YWHAE, KTN1, ESRP1, APOD, RPS6KB1, FBXL20, SUSD6, NCKAP5, ZFHX3, THOC7, CA8, IGFBP5, UNC45A
